TMEM184B
Homo sapiens, CM4AI KOLF21J CRISPRi Gene Perturbation Atlas, Harmonizome

Up-regulated genes (219):
A3GALT2, ACTRT3, ADM5, AGR3, AGT, AIPL1, AKR7L, AMER2, ANGPTL3, ANGPTL5, ANKIB1, APOBEC3A, APOD, APOF, APOM, ARR3, BOLA2, BPNT2, BTC, C10orf90, C18orf63, C1orf87, C1S, C3AR1, C8orf74,
C9, CALR3, CARD10, CCDC83, CCNI2, CCR4, CD164, CHFR, CHMP3, CHRDL2, CIMAP1B, CIMAP1C, CLDN34, CLIC3, CPB1, CRYGB, CTF1, CTXN2, DDN, DDX43, DEMA1, DOK2, DR1, DSC2, EGR3,
EN2, EPB41L5, ESPNL, F2RL1, FAM228A, FAM240C, FGB, FGD2, FGF6, FGF8, FIMP1, FOXC1, FXYD4, GALNS, GATA5, GCSAML, GDPD4, GGACT, GHR, GIMAP4, GJA3, GJA8, GLOD4, GNAT3, GNG13,
GNS, GOLGA6L4, GPR50, GYPB, HBG2, HHATL, HK3, HMGB4, HSPA1L, IFNE, IL40, IL5, IL6, IRF5, ITIH2, KCNC2, KCNQ5, KCTD4, KHDC3L, KIF19, KIF4B, KLF8, KLK3, KRT19, KRT79,
LAMB3, LAPTM5, LMX1A, LOC124904411, LRRC10B, LRRC70, LRRC71, LRRD1, LRTM3, LY6G6D, LY6K, LY6L, MAGEC3, MAML3, MCCD1, MEI1, MEIOB, MICAL1, MNX1, MPL, MPP4, MR1, MROH2B, MTNR1B, N4BP2L1,
NDUFA9, NKX6-2, NKX6-3, NLRP14, NOBOX, NPC2, NUFIP1, NUTM2A, NXPE1, OAS1, OAS2, OC90, OR2L2, OR52E4, OR7C1, PAGE4, PAMR1, PAQR7, PCDHGB7, PECAM1, PKHD1L1, PLD5, PLEKHH3, PLPPR4, PLVAP,
PNMA5, POF1B, POLR2J, PRL, PROB1, PRRT1B, PTGFR, PTRH2, QNG1, RERGL, RLN1, RPL23, RPL36, RRM2B, RTP4, RXFP2, S100G, SGK2, SHBG, SHE, SIGLEC1, SLC10A6, SLC15A2, SLC2A7, SLC45A2,
SMYD1, SNU13, SNX12, SOFU1, SOWAHB, SOX1, SP9, SPATA22, SPINK2, SPINT3, SRARP, SRPK3, SYTL4, TAS2R10, TBC1D20, TBR1, TCF21, TEDDM1, TG, TGFB1I1, THEMIS, TLR6, TMCO2, TMEM204, TRPV5,
TSGA13, TSSK4, TTLL8, UGT2A1, USP31, USP51, VCX3A, VDAC2, VSX1, ZBED6, ZCCHC12, ZFP57, ZIC4, ZNF292, ZNF436, ZNF467, ZNF474, ZNF548, ZSWIM2
